# GSE178340 5 V 2 CARFILZOMIB HUMAN

Organism: Homo sapiens
Source: Enrichr library RummaGEO DrugPerturbations 2025
Set type: genes differentially expressed after treatment with a drug or compound
Resource: https://rummageo.com/

Down-regulated or lower (1214):
SMAD7, GTSE1, ARHGAP11A, RPL23A, SRSF7, SELENOT, RFC3, DCP2, MBOAT7, LYPLA1, RCAN2, PLEKHJ1, PSMG2, CCSAP, DPYSL2, JAKMIP2, COX5B, UHMK1, MAD2L2, H3C7, AHNAK, ARL5A, FOXRED2, FEN1, UAP1,
SLC12A2, SLC25A22, REEP2, RO60, CORO1A, HACD2, RBL2, TAF9B, SPIN4, VOPP1, MTCL1, KLHDC3, UBQLN4, KDSR, OCLN, CLIC4, ERO1A, SUB1, RHOH, DGAT1, SAMHD1, PM20D2, ABCC11, KANK2, SREBF1,
SLC33A2, DDX25, NCBP1, ACSM3, HPGD, DDAH1, CNTNAP1, MIGA2, MAZ, HPCAL4, SLC7A6, TBL1XR1, PPOX, RPS12, NMT2, GNAI1, PCLAF, FBXO27, SPRED1, UBTD2, MTMR9, PCM1, ELMOD2, SEPTIN10, PTBP1,
PRKDC, SLC16A3, TENT5C, SRSF10, WWC3, OR4K13, USP49, LGR4, AGPAT5, CYP26A1, TIMM17A, CAV1, ITGA8, MCM7, CTDSP2, TRPT1, N4BP2, SPG21, ZCCHC3, OSTC, SPCS2, RPUSD1, PHF20, STK4, TNFAIP8,
BMP8B, PPP1R3B, LRRCC1, TNFRSF17, TARBP2, CD151, FARP2, FBXO41, EHMT2, GPC4, NDUFB6, ELK4, PTPRK, KCNH8, CELF1, ARMC10, DENND1B, KIF5A, DUT, TSEN54, MMUT, SORT1, GOLGA6B, PAQR4, SLC35F5,
CPOX, SLC30A1, RNASEH2B, RBL1, RPL29, MFSD6, RALGPS1, PPP3CA, SVIP, TP53I11, CTBP1, KLF13, ATP11C, SIPA1, UBL4A, WDSUB1, RFC5, MCM3, INPP4A, STAT5B, NNT, SMAD2, EIF1AX, XYLT1, ZNF704,
GART, CD48, KREMEN1, RPS18, PTGR3, FBXL20, NR3C1, CMTM6, BCL9L, CLN6, ACTR1B, RAB36, DHCR24, MEF2C, SMIM14, DOCK10, DNAJC13, ZNF595, MSI2, S1PR2, TCF19, GRSF1, ZMYND11, ZNF519, CARHSP1,
FANCI, CEP135, DIP2A, CARMIL1, UNC13C, PLSCR1, DDX6, TOP2A, ADA, SACM1L, SLC19A2, SFXN1, BRCA1, LAMA5, PDXK, TMEM198, NFXL1, MLEC, SLC1A4, SLC37A4, USP48, TMEM258, ESYT2, SAMD12, H2AZ1,
GJB2, SLC38A1, HOOK2, NUP210, SEC14L1, ADAM22, MBNL3, PHF2, NRAS, ZNF200, GINS4, FOXN2, LAX1, PNRC1, UCK2, DGKH, SLC66A2, BCOR, PXMP4, MYB, CASP10, NEMP2, SOX12, CRACD, CGGBP1,
IRS2, SFT2D2, DEK, SMAD4, CD180, VAV3, PRMT7, CRIM1, SEPTIN11, OTULINL, WDR82, PHF10, SLC35B2, CNNM4, TNFAIP3, TFRC, ASF1B, C5orf63, HNRNPLL, NOTCH2NLB, FKBP11, ERMP1, TBC1D5, SCD5, DHTKD1,
TMX4, EZH2, OGFRL1, NUDT21, HOXA5, CCND1, PIK3R3, ATP2A3, FCHSD2, GPRIN3, NPNT, IRS1, BCL2, CALM2, RAD54B, GALNT6, RAB11FIP4, PPP4R2, RAB4A, IRAG2, NR2C2, CHPF, NCAPG2, HMGB1, TRAM2,
PAWR, ISOC1, DENND11, CHST14, PGM3, ST3GAL5, CYSLTR1, CD59, SLFN11, MYO1D, GLS2, MAN2A1, WDTC1, IFNAR2, ZBTB8A, CENPL, ARHGAP27, ZDHHC12, NAB1, TMEM170B, PER2, FAR2, NDOR1, FAR1, CBX5,
MOGAT1, FAABTP, TCF7L2, PRADC1, GGH, ALDH1B1, ATAD2, PHLDA1, SLC39A10, GMPS, INSYN1, BTN2A2, BCL7C, CBFB, DCUN1D1, ANO5, WEE1, CALM1, CIAO2A, CEP44, ENDOD1, NFE2L3, HNRNPK, IFT43, TTPAL,
EDEM1, STOX1, PIP4K2B, YAP1, SREBF2, GXYLT1, SSBP2, TLCD4, HDAC4, C1orf198, CHAF1A, ENOPH1, SCD, ATL3, RAB31, MCM4, WSCD1, TMPO, COPS8, KLF11, COPRS, POLR2L, RNASEH2A, ADGRB2, CDK2,
SRSF1, CDCA7, DPY19L3, BMAL2, ADISSP, CAPZA2, MAL2, MCM8, DCLK1, USP46, TICRR, SUSD6, PPP1R16B, MNS1, MIS18BP1, DPY19L1, SCAMP4, MAP3K5, ATP5F1B, SPRED2, TMTC4, KCNQ1, AZIN1, E2F8, DAPK1,
FNIP2, QSER1, TMEM123, JCHAIN, EMILIN1, KLF12, CELF2, UBE2J1, MKI67, CEP97, LBR, TRIM28, CDCA2, KNTC1, ARPC5, MSH2, EDEM3, GFI1, RAB3IP, RAB33B, ENPP1, PRDM5, FRMD6, PAGR1, CREB3L2,
RFX3, PPP1CC, SLC4A7, EIF4EBP2, MOB1A, NEMP1, CXXC4, GFPT1, PHIP, KCNQ5, ABHD17C, KIF23, PALM2AKAP2, ACSS1, SLC35D1, LMTK1, PNPO, RRAGD, FLVCR1, ITGB5, CAMTA2, ADCY1, DNA2, NFATC2IP, TCEA1,
CPEB4, PSIP1, DTL, PRRC2B, SSR1, PTPN6, KCNJ11, RHPN1, FEM1B, C3orf70, PEG10, MAPK13, TIMP2, CDCA5, PRELID3B, TMEM106C, FDX1, GPRC5D, FBH1, CABLES1, LMBRD1, RECQL4, STK17B, CASP3, SMC4,
EMB, ATP1B3, PLGRKT, KGD4, GRIK4, KCNA3, G2E3, MIB1, IRF2BP2, MEX3D, FADS2, BRIP1, BTBD3, H2AZ2, ZC2HC1A, MIMS1, ALDH5A1, SUMF2, S100PBP, TMED10, GAS6, CBLN2, TMEM160, GNAS, DONSON,
VHL, PRXL2A, SEPTIN6, FZD9, ZFYVE27, SYNGR2, SMAD5, ANKRD44, ARL4C, TPM1, RAPGEF2, CARNMT1, USP1, FANCE, NCAPD2, TMEM64, IPO5, RFWD3, OSBPL8, ARSI, ADAM10, ZBTB18, MTURN, KLHL15, ANKRD10,
FARP1, NDNF, VMA21, SCOC, RNASE12, RCC2, CBX3, RNF141, AFMID, HNRNPA1L3, ATP5F1A, POLR2D, DDTL, FJX1, JPH1, PXMP2, SIRT1, SEC14L2, AFG3L2, RBBP4, ADAMTS15, E2F7, SCARB2, CDCA7L, RUNX2,
MFF, GPAA1, NT5DC2, BUB1, SULF2, ATP11B, SLC31A1, CCDC134, TOPBP1, FBXL3, SMTN, CTHRC1, CABLES2, RFC2, ARHGAP45, LRIG1, ATL2, DPP7, REEP4, C4orf46, SCML2, SNX18, PKNOX1, P2RX7, ICMT,
GNG7, MCM5, NUDT8, CDK1, FMR1, MDM2, CCNE1, TBC1D9, TOP2B, ITM2C, PCDHB11, C5orf24, ZNRF2, POLR3K, ZNF768, PIGU, PFN2, GLTPD2, MAD2L1, ADCY8, RHOT2, CYP20A1, YY1, FZD8, PTEN,
PRR18, CTDSPL2, COL25A1, PPP3R1, ARL5B, NREP, ARL6IP5, DNAJC10, ANKDD1A, NDFIP2, FIGNL1, TUBB, PCGF6, PHTF2, NPR2, UBXN2A, STK26, PLCXD1, HOOK1, SLC4A2, CHN1, C2CD5, RIC1, SEMA4A, TMEM150A,
CD28, B4GALT6, CYLD, CNRIP1, SSR3, FOXO3, DVL2, SPCS3, PLAG1, PRRC1, UCP2, PRDX3, TGFBR2, PPARGC1A, GUCY1A2, BMP8A, C1GALT1, PUM2, TMEM268, CAMK1D, LNPEP, NCBP2AS2, GOLT1B, NECTIN3, FANCG,
PIGY, FBXW4, FAM20B, CENPK, SOS1, PCMTD2, SEPTIN8, FCHO2, C1orf21, AGPAT3, SLC5A6, DCAF10, SYDE2, ARHGEF9, HES6, TP53INP1, ABCB10, B3GLCT, ZDHHC2, MCM6, ANXA2R, RPS27L, SIMC1, HEATR5B, PTK6,
PCNA, NHLRC3, ZMYM3, FANCA, MTR, RCSD1, CCDC85B, INSIG1, GLCCI1, APPL1, IGFBP7, IGF1, PTBP3, FAM186B, FGF13, DYNC2I2, CISD2, SPPL2B, MCC, PKIA, NATD1, EDEM2, DARS2, STRADB, NUCKS1,
PRPS2, GATM, PRKCA, TMC8, EEA1, USP22, CADM1, DESI2, YWHAH, ITPKB, CIRBP, C1D, IKBIP, HMGN1, SLC25A40, SUV39H2, SFXN2, KLHL24, GCA, PHLPP2, D2HGDH, POLR2E, UBA2, SP4, CHSY1,
ERBIN, RINL, UAP1L1, NSMF, RASGRP3, NELL2, ACER3, CNN2, CHST12, ZNF672, MCMBP, ZNF431, GM2A, SNTB2, TPRA1, HPRT1, RPS14, TET1, ATP5PO, LACTB2, NDC1, ATP13A3, SLC19A1, UPK3BL1, LEPROT,
SEL1L, RAB27A, RB1, SLC35E2B, GPR160, DDX17, ORAI2, GOLPH3, SPAST, CD38, PIDD1, IGF1R, AK3, HNRNPA3, SOWAHC, ANKRD37, ADAMTS14, CYCS, SYPL1, MCCC2, AK1, CCNI, TYMS, INPPL1, KLF2,
ITGA4, MCM10, TGFBR3, KLHL8, CSRP1, IMPDH2, ST8SIA4, CENPI, ACACA, CHCHD10, ALCAM, ZNF275, MMD, F2R, H3-3B, ZNF618, NUDT16L1, ERI2, PKP2, PTAR1, SDC1, UHRF1, MAP3K21, DNAJC9, ELAVL1,
PABPC1L, E2F1, NUDT22, TSPAN3, XK, RAI14, SHCBP1, EEF1E1, TAFA5, MRTFB, BARD1, TSPAN7, ACSL4, ALDH6A1, NCAPH, FBXO34, HMGB2, JDP2, FAM171A1, STMN1, SLC26A2, MRE11, PYURF, NUDT4B, SOAT1,
MMP1, FAM161A, FUCA1, GPATCH11, DEPDC1, PDLIM3, RAPGEF5, NADK2, TK1, SLC44A1, AASDHPPT, ITPR3, GNAQ, USP13, ZDBF2, MARCKS, CFAP54, PARD3, TMX1, TMEM164, ZDHHC17, CRB2, NUP188, CCNA2, NFIL3,
MANEA, LEF1, ABHD10, KLF16, YIPF4, HDAC9, CAV2, MAN1A1, DEPDC1B, OGT, ATP5MK, UBE2C, SLC39A14, PRRG4, SP3, PDE4D, TMEM42, CBL, AKR1A1, ATP7A, TSPAN33, ATP8A1, SNX25, BRI3BP, SLC39A8,
ENTPD1, ZNF318, TONSL, SCAI, CREB3L4, ZBTB44, DARS1, RAB27B, BTF3L4, NEK7, LYRM7, SEPHS1, RHOBTB3, FAU, PBX1, DCAKD, SAMD1, SLC25A4, TASOR, PET117, MRPL42, ACKR4, TPCN1, DUSP2, RRAD,
FOXK1, UNG, ARMC8, RXYLT1, TBC1D10A, UQCRC1, DTWD2, SERPINI1, PI4K2B, KLHL28, HS2ST1, LANCL1, IKZF1, SERP1, KIFC1, CDK5RAP3, TMEM117, BBX, MS4A4A, RBM38, FKBP5, PGAP2, ZDHHC23, HPSE, CAAP1,
ESPL1, MARCKSL1, STRBP, LMO4, BRWD1, CKAP2, ZNF428, RPL15, LAMTOR4, RGS19, POPDC1, DUSP4, CDC42BPG, TEX15, TXNDC5, CFH, PTK2B, BCL2L11, INAFM2, CENPQ, RASSF3, TMSB15B, NUDT4, PKMYT1, CRACR2A,
MTCL2, LIN9, CHPT1, BRPF3, GRK2, STARD4, OPN3, RECQL, FGD4, ZNF827, CSF2RB, MAPK14, MID1IP1, TCF12, NPAT, SOBP, MTMR4, ITGA6, CASP8AP2, GLUL, TMOD1, FZD7, CXXC5, CCNDBP1, GMCL1,
SAMD9, FAM111A, HNRNPA0, PYCR2, LRRN1, AP2A1, DPEP3, PHF19, SCCPDH, NSD2, GFRA1, SUZ12, IKZF3, SLC25A39, ESCO2, GLYAT, GTPBP1, AP1S3, CFAP107, TTLL12, QPCT, TMED7, ZDHHC13, STK38L, FUT4,
TIFA, SMC5, IL23R, NAV1, TMEM38A, HS6ST3, SOX4, MAN1C1, PABIR2, MICOS10, MED28, SRP9, GMFG, SPTSSA, SYNC, ATP1B1, DCPS, FAM3C, MTX2, IDH2, FOXP2, ZNF107, KDELR2, AMER1, FAM76B,
KIRREL3, FKRP, ARID3C, C21orf91, TAFAZZIN, DENND3, PHLPP1, TMEM184B, MFAP3, EID1, KIF11, CNOT6L, SNX30, GAS2L3, LSM11, SHROOM3, LRRK1, C12orf75, PYGO2, TTC3, GPAT2, PDLIM1, FAM91A1, LY75-CD302, PIGW,
DIAPH3, ETNK1, TMBIM4, HIPK1, ATRNL1, AP1S2, POMK, CASD1, TPD52, SLC29A1, WDR90, TRIM59, HELLS, TMC6, FAM78A, RHOU, CADPS2, NETO2, CD2AP, TXNDC17, GNB2, PHC2, DCK, NBPF3, OXCT1,
CXCR4, FMN1, RMI2, STK39, ANKRD52, DSPP, RPA3, PIGX, IL6ST, SLC25A5, MCUB, TMEM106B, PLEKHA2, MMS22L, RNPEP, RETSAT, RNF138, RAD51D, TXNDC16, SLC25A42, CCDC138, CHST11, DYRK2, TRAPPC4, SOX2,
ITGB8, CDK6, MYO19, TRAM1, COMMD3, PDIA4, PDE7B, PRKAR2B, TSPAN5, RPS21, TMEM238, ATP8B2, SERPINB12, GNB5, HMGN2, BTG1, PRKD2, ANO6, GALNT10, SLFN13, AGO2, SLC35H1, PDE3B, TARBP1, ATP5MC3,
SNX5, GPX7, CLPTM1L, GLDC, PUS7L, SATB1, CCM2, PGBD5, LY6E, KATNAL1, GINS1, LCORL, PIGQ, ARL6IP1, BUB3, TNFRSF1B, GABPA, DHFR, PGAM4, JTB, CREG2, RAD51AP1, MPZ, FBXO25, IMPA2,
SUN2, COMMD3-BMI1, FAM120A, TWSG1, ZNF212, ZNF652, CCDC34, PIK3AP1, PDE7A, INSR, PDPK1, CD46, SYNGAP1, LCOR, MTMR12, GPD1L, TCIRG1, SLC40A1, CCL3, ECT2, SLC25A1, INAVA, FAM149A, LPL, PURA,
MAPKAPK2, RC3H2, STYX, CASP14, SLC16A7, ATXN1, TMEM38B, CDC50A, TMED8, CRTAC1, FAM107B, C9orf40, OSBPL3, ZNF395, MARCHF3, SPNS1, TMEM243, REEP5, LLGL2, OR1C1, LAMP5, SLC2A4RG, TCEANC2, SMAD1, COQ3,
LPGAT1, FBXL13, ANKRD33B, TMA7, MED13L, PLXNC1, PERP, ALG10B, ZNF367, DEPTOR, CREB1, TELO2, LRP5, MDFIC, MTARC1, PCDHA10, OSBPL1A, PKP4, TIAM1, REPS2, DSCC1, SRSF2, CHTOP, ZFP91, SLC22A25,
EMP2, PRKD3, DISC1, PANK3, CEP120, MAPK1, ABLIM1, TFDP1, GALNT15, SEMA5A, MAEA, TMTC2, NCAPG, SHMT2

Study: GSE178340
